Organism: Homo sapiens
Source: CM4AI KOLF21J CRISPRi Gene Perturbation Atlas, Harmonizome

Up-regulated genes (255):
GPRC5D, NT5DC4, ZNF2, LVRN, SPAM1, ESPNL, TAFA3, HES2, TNFRSF6B, TRIM10, SINHCAF, MS4A3, ADAM21, TEKTL1, GOLT1B, SIRPB2, NLRC3, ESM1, KTN1, SLC22A13, GJB3, SDSL, PGBD1, ARMH3, TSKS,
STT3B, TPST1, CCDC83, HLX, YPEL5, PRRT1B, DISP2, BRAF, LOXL3, DDX43, SGCE, PHYHIPL, OXER1, ISLR2, CALD1, CD28, CRYBB1, DRC5, MLIP, SLC5A9, RLIM, FAM107A, ARG1, SSTR1, PTP4A1,
OR5V1, GFAP, JAG1, DNAJC14, SULT1A4, C4A, SYT15, CCDC78, SCARA3, CDC20B, PPDPFL, CASP6, RIPPLY2, GLRA3, BFSP2, BNIP5, RC3H1, KCNK7, H2AC6, PCDH8, HSD17B1, FYB2, SUN3, COL27A1, SERPINA11,
NXPH4, GDF10, TNPO1, MTFP1, GLRB, EZHIP, LRRTM4, CCDC9B, TMEM176A, ANKS4B, GPBAR1, SLC22A16, RGPD4, RGCC, ABCC11, YKT6, SMPD3, MS4A6E, MS4A4E, ARL5C, OR2B6, TTLL1, TNN, UMOD, CAMK2B,
PITX2, SPINK4, CATSPERZ, C10orf105, ZNF446, GPR37L1, PCDHA2, CLIC5, ZNF628, CPHXL2, KCNA7, NCBP2L, SSR1, B3GLCT, DPYS, WDR87, FYB1, MCHR1, TRPV5, TSSK3, SMIM28, GJD2, PCNX2, MRPS27, GCGR,
RALA, GLIPR1L2, S100A14, BICRAL, CRYGB, PAPOLB, NDE1, HBA2, INSL6, SLC22A7, SLC12A3, CLDN14, IFNE, CLEC1A, GOLGA8T, SGSM2, TFAP2A, RASD1, S100Z, ELK3, DLX4, IL6, APOBEC3A, PPM1D, GTPBP3,
DERPC, CCDC154, SAMD5, PPEF2, IGSF22, CCDC28B, RILP, LOC107986837, SEMA4A, TMEM88, CD163, KCNB1, ODF1, PTH2, TIGD3, DARS1, VANGL1, WNT3A, AHSP, ZNF609, SLC1A2, KLF14, CES3, TMEM272, SLC22A23,
IL19, PDE2A, AFG2B, RER1, FFAR4, RNASE9, RPS6KA4, PTPN22, GAL3ST2, MYH15, UCP3, MB, DRD3, LMX1A, TMEM184A, KCNN4, AMH, MON1B, PTH, CCNYL1, ZNF541, TUBA3D, PLXNB1, ADIRF, GPX7,
GLIPR2, CYS1, ZC2HC1B, OR52H1, IL17REL, NLRC4, POU4F1, KHDC3L, ATP23, ROPN1B, PCDHGA1, LCN15, GOLGA6C, KCNK15, ZNF705D, ARF5, SP140, SCNN1D, INPP5D, SMPX, MDN1, SMIM15, DRC1, LCT, SPATA31G1,
ABCB11, TCAP, APOB, HRH1, CRB1, TSGA10IP, LCTL, KLK6, HIBADH, ELAPOR1, MEIS1, GDF6, TP53AIP1, ADARB2, ARIH1, STRAP, SLC38A8, FGF6, ENPP4, C20orf204, MEOX1, APIP, R3HDML, DEPDC4, PREP,
ICAM4, RAPSN, CXCL13, FCSK, SERPINB10

Silenced gene: H2BC17
